TLCD3A
Homo sapiens, CM4AI KOLF21J CRISPRi Gene Perturbation Atlas, Harmonizome

Up-regulated genes (210):
WNT9A SMIM12 ARSH FBLN7 SH2D7 ZNF500 CALD1 PAGE4 SNTN LYVE1 MOV10L1 LRRK2 UBALD1 MYEOV GADD45GIP1 MGP POFUT2 OSR2 MEIG1 PHACTR3 LIPH GABRR2 ZNFX1 ERICH4 KLF10
H1-6 MICA BPI TUT1 CLEC19A CD27 F2RL3 TBC1D26 GUCY2F MAB21L3 TUBA3D SLFN11 IQCB1 SACK1G KRT222 ERVV-1 DSPP TRPM8 LORICRIN GUCA1B GJC2 RAD23A TMPRSS4 DRC7 RBMXL2
DLEU7 VWA5B2 LMX1B CCDC9B GALR2 RNF227 LPAR5 CYP1A1 CLDN9 GNG8 APBB2 NOTCH2NLB SULT4A1 PTPRC DBNDD1 VIL1 EFCAB3 S100A7 RSPH4A CLIC1 CCIN SPNS3 SCGB1A1 SMIM31 C11orf97
GNLY SIRPB2 TBPL2 BHLHA15 PRL TRIML1 P4HB KCNK4 TRADD MMP3 COX4I2 ACOT6 TRIM40 ECHDC1 TRAF3IP3 GPR150 UPB1 CAMK1 E2F7 SPAM1 PPP1R2C LCN1 KBTBD2 CXCR4 SCN3A
ANKS6 RSPH10B CSF1R APBB1IP UBE2G2 SLC6A2 ALKBH1 CNR2 ADAM18 PTGDR2 HNRNPU OCSTAMP RABGGTA HTR1B MBOAT4 NWD2 PNPLA1 CRYBB2 C1GALT1C1L RSU1 EDN1 PHOSPHO1 FAM89B LY6G6C MBD3L3
B3GNT3 SFTA2 C16orf89 BTN3A2 SAA2 SMIM7 TDRD10 IDI2 HS3ST6 TLE7 OR56A4 TPPP3 NMNAT1 NEUROD2 CALR3 RAD54L2 MYH15 RFPL3 CLEC6A HP OVOL1 RASSF8 LONRF3 LOXL1 SEMA4G
SLC7A9 HRG LOC124903317 KLRF1 AMIGO1 HBE1 ERFL BTC CIMIP7 PRSS37 FAM240A H4C14 TMEM86B SPINK4 POLL RASL11A CHRFAM7A ADAM8 HTR3B TAS2R60 OR5V1 PCDH20 BRDT CYP4F12 CTSS
CPNE6 RIIAD1 BTN1A1 UGT1A8 SLC25A53 ASCL5 OLAH MAGEB17 IL12A DMBX1 NFRKB SPATA9 OXNAD1 ADCY4 WEE1 CHMP2A GRXCR2 LGALS4 GCA PTGER2 GREM2 GH2 ADH1A XPO5 PLVAP
JAZF1 TAGAP MAP3K7CL ZNF689 BPIFC PITPNB CCDC142 KISS1 BTBD16 AVPR1A
